BRD-K63068307_ZSTK-474_SKBR3_24_h_1.11_um
Homo sapiens, Harmonizome dataset LINCS L1000 CMAP Signatures of Differentially Expressed Genes for Small Molecules

Set type: small molecule perturbation
Association: gene-small molecule associations by differential expression of gene following small molecule perturbation
Measurement: gene expression by L1000 assay

Increased expression (98):
- 1060P11.3
- ABCG1 (ATP binding cassette subfamily G member 1)
- ABL1 (ABL proto-oncogene 1, non-receptor tyrosine kinase)
- AGR2 (anterior gradient 2, protein disulphide isomerase family member)
- ASMTL (acetylserotonin O-methyltransferase like)
- ATF3 (activating transcription factor 3)
- ATP2C2 (ATPase secretory pathway Ca2+ transporting 2)
- BCAS3 (BCAS3 microtubule associated cell migration factor)
- CD55 (CD55 molecule (Cromer blood group))
- CDKN1C (cyclin dependent kinase inhibitor 1C)
- CEACAM5 (CEA cell adhesion molecule 5)
- CEACAM6 (CEA cell adhesion molecule 6)
- CTDSP2 (CTD small phosphatase 2)
- CYTH1 (cytohesin 1)
- DDB2 (damage specific DNA binding protein 2)
- DEPTOR (DEP domain containing MTOR interacting protein)
- DNAJC12 (DnaJ heat shock protein family (Hsp40) member C12)
- EIF3D (eukaryotic translation initiation factor 3 subunit D)
- EIF3F (eukaryotic translation initiation factor 3 subunit F)
- EIF4B (eukaryotic translation initiation factor 4B)
- ELF3 (E74 like ETS transcription factor 3)
- ERBB3 (erb-b2 receptor tyrosine kinase 3)
- EXOC1 (exocyst complex component 1)
- FOXO3 (forkhead box O3)
- FRMD4B (FERM domain containing 4B)
- FXR1 (FMR1 autosomal homolog 1)
- FXYD3 (FXYD domain containing ion transport regulator 3)
- GALC (galactosylceramidase)
- GALNT12 (polypeptide N-acetylgalactosaminyltransferase 12)
- GALNT6 (polypeptide N-acetylgalactosaminyltransferase 6)
- GARRE1 (granule associated Rac and RHOG effector 1)
- GLUL (glutamate-ammonia ligase)
- H2AC6 (H2A clustered histone 6)
- HBP1 (HMG-box transcription factor 1)
- HTATIP2 (HIV-1 Tat interactive protein 2)
- IER3 (immediate early response 3)
- IFI16 (interferon gamma inducible protein 16)
- IFI27 (interferon alpha inducible protein 27)
- IFITM1 (interferon induced transmembrane protein 1)
- IFITM2 (interferon induced transmembrane protein 2)
- IGBP1 (immunoglobulin binding protein 1)
- KAT6B (lysine acetyltransferase 6B)
- KLHDC2 (kelch domain containing 2)
- KRT19 (keratin 19)
- LCN2 (lipocalin 2)
- LGALS1 (galectin 1)
- LGALS8 (galectin 8)
- LOC100272216
- LXN (latexin)
- MAFF (MAF bZIP transcription factor F)
- MAN2A1 (mannosidase alpha class 2A member 1)
- MAP7 (microtubule associated protein 7)
- MGLL (monoglyceride lipase)
- MLPH (melanophilin)
- MOAP1 (modulator of apoptosis 1)
- MUC5B (mucin 5B, oligomeric mucus/gel-forming)
- MVP (major vault protein)
- MXRA5 (matrix remodeling associated 5)
- MYLIP (myosin regulatory light chain interacting protein)
- NBR1 (NBR1 autophagy cargo receptor)
- NELL2 (neural EGFL like 2)
- NPIPB3 (nuclear pore complex interacting protein family member B3)
- PLAGL1 (PLAG1 like zinc finger 1)
- PLTP (phospholipid transfer protein)
- PLXNB2 (plexin B2)
- POLR1D (RNA polymerase I and III subunit D)
- QARS
- QPRT (quinolinate phosphoribosyltransferase)
- RCBTB2 (RCC1 and BTB domain containing protein 2)
- RGS10 (regulator of G protein signaling 10)
- RPL36 (ribosomal protein L36)
- RTN2 (reticulon 2)
- S100P (S100 calcium binding protein P)
- SAT1 (spermidine/spermine N1-acetyltransferase 1)
- SCARB2 (scavenger receptor class B member 2)
- SCGB2A1 (secretoglobin family 2A member 1)
- SECISBP2L (SECIS binding protein 2 like)
- SELENBP1 (selenium binding protein 1)
- SERPINB1 (serpin family B member 1)
- SLC12A2 (solute carrier family 12 member 2)
- SLC25A46 (solute carrier family 25 member 46)
- SLC38A2 (solute carrier family 38 member 2)
- SLC44A4 (solute carrier family 44 member 4)
- SLC67A1 (solute carrier family 67 member 1)
- SNAP23 (synaptosome associated protein 23)
- SPDEF (SAM pointed domain containing ETS transcription factor)
- SPG11 (SPG11 vesicle trafficking associated, spatacsin)
- SRGN (serglycin)
- SYT1 (synaptotagmin 1)
- TCN1 (transcobalamin 1)
- TMC5 (transmembrane channel like 5)
- TMEM63A (transmembrane protein 63A)
- TNFAIP2 (TNF alpha induced protein 2)
- TNFSF10 (TNF superfamily member 10)
- TNNT1 (troponin T1, slow skeletal type)
- VEGFA (vascular endothelial growth factor A)
- ZKSCAN1 (zinc finger with KRAB and SCAN domains 1)
- ZNF277 (zinc finger protein 277)

Decreased expression (109):
BIRC5, HOPX, KIF18B, MAK16, NME1, KRT6B, MELK, PLK1, SMC4, KRT16, FOXM1, APOA1, LTB, H4C3, FEN1, CENPU, TPX2, YKT6, EREG, SERPINB2, PRC1, SDC2, TMEM97, GRB14, PEG10,
H2AX, CCNB2, MCM4, CDCA8, UBE2S, GLIPR1, ANP32E, TUBG1, CCND1, EIF4E, TYRP1, DCK, PTTG1, MCM10, PLOD2, BEX1, CTPS1, EGFR, TCL1A, CDC42, TUBB4B, LYZ, KIF20A, GAL, TACC3,
SDF2L1, ZMIZ1, SERPINA1, CA2, UCHL1, S100A10, PDE8B, AURKA, HMMR, FGG, ALB, AFP, SNRNP25, CEP55, CYB5A, GZMK, RRM2, CDKN3, MKI67, KRT15, VCAM1, CKS2, GINS1, EBP, ZWINT,
GPC3, UBE2C, EIF5A, CDK1, MAD2L1, LMO4, GINS2, IGL, CDC20, AHSG, SLC7A5, KRT6A, CDC25A, PBK, SRM, CCNA2, DSP, LBR, ENO1, PCNA, SPRR1B, APOA2, TMPO, CKS1B, RFC4,
STMN1, S100A7, TGFBI, MYBL1, IL1RN, HACD3, FN1, MYBL2, TUBA4A
